Docetaxel (Trihydrate)_A-172
Homo sapiens, Harmonizome dataset Tahoe Therapeutics Tahoe 100M Perturbation Atlas

Docetaxel (Trihydrate) perturbation in A-172 cell line (Tahoe Therapeutics)

Set type: drug perturbation
Association: gene-drug perturbation associations by differential expression of gene following drug perturbation
Measurement: gene expression by RNA-seq

Increased expression (100):
- KCNMA1 (potassium calcium-activated channel subfamily M alpha 1)
- PTMA (prothymosin alpha)
- HSP90B1 (heat shock protein 90 beta family member 1)
- SQSTM1 (sequestosome 1)
- HSP90AB1 (heat shock protein 90 alpha family class B member 1)
- CALR (calreticulin)
- RPS3 (ribosomal protein S3)
- SLC25A37 (solute carrier family 25 member 37)
- HSPA5 (heat shock protein family A (Hsp70) member 5)
- COL1A2 (collagen type I alpha 2 chain)
- RPLP2 (ribosomal protein lateral stalk subunit P2)
- RPS6 (ribosomal protein S6)
- TPT1 (tumor protein, translationally-controlled 1)
- GOLGA4 (golgin A4)
- UBC (ubiquitin C)
- RPS27A (ribosomal protein S27a)
- SPTBN1 (spectrin beta, non-erythrocytic 1)
- RPS8 (ribosomal protein S8)
- FLNA (filamin A)
- MDM2 (MDM2 proto-oncogene)
- RPL12 (ribosomal protein L12)
- GAPDH (glyceraldehyde-3-phosphate dehydrogenase)
- NAP1L1 (nucleosome assembly protein 1 like 1)
- HNRNPH1 (heterogeneous nuclear ribonucleoprotein H1)
- BNIP3L (BCL2 interacting protein 3 like)
- RPL37A (ribosomal protein L37a)
- EIF1 (eukaryotic translation initiation factor 1)
- NPM1 (nucleophosmin 1)
- SRRM2 (serine/arginine repetitive matrix 2)
- ADM (adrenomedullin)
- RPL36 (ribosomal protein L36)
- RPS19 (ribosomal protein S19)
- CALM2 (calmodulin 2)
- RPL23 (ribosomal protein L23)
- NDRG1 (N-myc downstream regulated 1)
- CAVIN1 (caveolae associated protein 1)
- POLR2A (RNA polymerase II subunit A)
- RPS12 (ribosomal protein S12)
- THBS2 (thrombospondin 2)
- RPL26 (ribosomal protein L26)
- RPL32 (ribosomal protein L32)
- MYH9 (myosin heavy chain 9)
- EGLN1 (egl-9 family hypoxia inducible factor 1)
- MXI1 (MAX interactor 1, dimerization protein)
- LUC7L3 (LUC7 like 3 pre-mRNA splicing factor)
- TNFRSF10B (TNF receptor superfamily member 10b)
- HSP90AA1 (heat shock protein 90 alpha family class A member 1)
- NAV2 (neuron navigator 2)
- FTL (ferritin light chain)
- RPL38 (ribosomal protein L38)
- RPL31 (ribosomal protein L31)
- RPL19 (ribosomal protein L19)
- WSB1 (WD repeat and SOCS box containing 1)
- RPL37 (ribosomal protein L37)
- CLU (clusterin)
- RPL11 (ribosomal protein L11)
- STC1 (stanniocalcin 1)
- FGFR1 (fibroblast growth factor receptor 1)
- RPLP1 (ribosomal protein lateral stalk subunit P1)
- RPL28 (ribosomal protein L28)
- NFE2L1 (NFE2 like bZIP transcription factor 1)
- RPS14 (ribosomal protein S14)
- AHNAK2 (AHNAK nucleoprotein 2)
- ELL2 (elongation factor for RNA polymerase II 2)
- RPS27 (ribosomal protein S27)
- EEF2 (eukaryotic translation elongation factor 2)
- KDM3A (lysine demethylase 3A)
- FMNL2 (formin like 2)
- ARHGEF10 (Rho guanine nucleotide exchange factor 10)
- RPL7A (ribosomal protein L7a)
- RNF168 (ring finger protein 168)
- RPS17 (ribosomal protein S17)
- RPS24 (ribosomal protein S24)
- TUBB2A (tubulin beta 2A class IIa)
- RHOBTB3 (Rho related BTB domain containing 3)
- RPL13A (ribosomal protein L13a)
- RPS4X (ribosomal protein S4 X-linked)
- RPS13 (ribosomal protein S13)
- KLF6 (KLF transcription factor 6)
- SF3B2 (splicing factor 3b subunit 2)
- PNISR (PNN interacting serine and arginine rich protein)
- RPS11 (ribosomal protein S11)
- SFTPA2 (surfactant protein A2)
- RPS23 (ribosomal protein S23)
- DPYSL2 (dihydropyrimidinase like 2)
- HNRNPU (heterogeneous nuclear ribonucleoprotein U)
- RPS16 (ribosomal protein S16)
- PDXK (pyridoxal kinase)
- ITSN2 (intersectin 2)
- SMG1 (SMG1 nonsense mediated mRNA decay associated PI3K related kinase)
- EIF4A1 (eukaryotic translation initiation factor 4A1)
- CAPN2 (calpain 2)
- SERTAD2 (SERTA domain containing 2)
- TMSB4X (thymosin beta 4 X-linked)
- BACE2 (beta-secretase 2)
- RSL1D1 (ribosomal L1 domain containing 1)
- RACK1 (receptor for activated C kinase 1)
- RRBP1 (ribosome binding protein 1)
- SBF2 (SET binding factor 2)
- RPL35 (ribosomal protein L35)

Decreased expression (100):
IGFBP3, PODXL, MAP1B, ADAMTS6, B2M, SUCNR1, FN1, NAV1, PLAT, TAGLN2, KCNQ5, VIM, COL5A1, ZC3HAV1, DIRAS3, CACNA2D3, CDH13, COL8A1, MX2, ABI3BP, SLC39A11, PRSS23, TFPI, RSAD2, LDHA,
POTEF, ABCA1, SORBS2, LOX, SEMA5A, SERPINE1, DKK1, CD59, DCBLD2, TIMP2, COPA, CYTH3, FNDC3A, COL5A2, TPM1, KRT81, RTN4, LRRC17, SAMD9, MAP4K4, ZBTB20, IFIT3, RNF213, IFITM1, DCLK2,
ABL2, GLIS3, LRRFIP1, S100A6, MRPS6, RIGI, PTPN14, MYADM, PHLDA1, SLC38A1, ITGA3, CKAP4, PLXNA2, IL7R, TAX1BP1, OASL, ADAM9, VEGFC, RPS6KC1, VCL, DGKG, SPDL1, S100A11, MEIS2, PDE4D,
FRMD4A, IMMP2L, ARL4C, DDX60, AKAP12, CYB5R3, HIVEP3, CUX1, SPAG9, RPS6KA2, SRPK2, FEZ2, RAD51B, ZNF148, PGK1, PCDH7, EIF2AK2, P4HB, WARS1, ZMYND8, PTPN12, S100A4, ITGA2, MBNL1, JAZF1
